# Negative regulators of the IFN pathway in BV-2, IFN-β (Interferon beta) 40.0 IU/ml

Organism: Mus musculus
Source: BioGRID ORCS
Library: Asagio (mouse) (CRISPRn, knockout, Cas9)
Format: Pool, phenotype screen
Genes scored: 200
Analysis: MaGeCK
Study: Ma H (2020), PMID 32156810

To screen for negative regulators of the IFN pathway the authors used Bst2 (tetherin), a cell surface protein induced by type I IFNs, to select cells with high IFN pathway activity and then looked at sgRNAs enriched in this population suggesting that KO of the hit gene resulted in increased IFN pathway activity

Hits (200):
- Setd2: MaGeCK Score 2.5e-05
- Gmnn: MaGeCK Score 7.51e-05
- Cmas: MaGeCK Score 0.000125
- Cnot1: MaGeCK Score 0.000175
- Ddx3x: MaGeCK Score 0.000225
- Gale: MaGeCK Score 0.000275
- Dhps: MaGeCK Score 0.000325
- Rps2: MaGeCK Score 0.000376
- Slc35a1: MaGeCK Score 0.000426
- Mre11a: MaGeCK Score 0.000476
- Or5p66: MaGeCK Score 0.000526
- Slc35a2: MaGeCK Score 0.000576
- Dpm2: MaGeCK Score 0.000626
- Banp: MaGeCK Score 0.000676
- Jhy: MaGeCK Score 0.000726
- Ciao1: MaGeCK Score 0.000776
- H3c8: MaGeCK Score 0.000826
- Nsf: MaGeCK Score 0.000876
- Gm5591: MaGeCK Score 0.000926
- Ing3: MaGeCK Score 0.000976
- Tm9sf2: MaGeCK Score 0.00103
- B4galt1: MaGeCK Score 0.00108
- Banf1: MaGeCK Score 0.00113
- Anapc2: MaGeCK Score 0.00123
- Parp12 (poly (ADP-ribose) polymerase family, member 12): MaGeCK Score 0.00128
- Taf9: MaGeCK Score 0.00133
- Hint2: MaGeCK Score 0.00138
- Slc10a7: MaGeCK Score 0.00143
- Gbf1 (golgi-specific brefeldin A-resistance factor 1): MaGeCK Score 0.00148
- Gins4: MaGeCK Score 0.00153
- Pgap1: MaGeCK Score 0.00158
- Cactin: MaGeCK Score 0.00168
- Morf4l1: MaGeCK Score 0.00173
- Wdcp: MaGeCK Score 0.00178
- Gm3558: MaGeCK Score 0.00183
- Mrpl53: MaGeCK Score 0.00188
- Zfp367 (zinc finger protein 367): MaGeCK Score 0.00193
- Mrpl28: MaGeCK Score 0.00198
- Mrpl10: MaGeCK Score 0.00203
- Haus4: MaGeCK Score 0.00208
- Naa35: MaGeCK Score 0.00213
- Pigl: MaGeCK Score 0.00218
- Mepce (methylphosphate capping enzyme): MaGeCK Score 0.00223
- Mgat2 (mannoside acetylglucosaminyltransferase 2): MaGeCK Score 0.00228
- Svs6: MaGeCK Score 0.00233
- Gpkow: MaGeCK Score 0.00238
- Wdr77: MaGeCK Score 0.00243
- Evi5: MaGeCK Score 0.00248
- Zmat3: MaGeCK Score 0.00253
- Ugp2: MaGeCK Score 0.00258
- Mapk1ip1l: MaGeCK Score 0.00263
- Slc16a2: MaGeCK Score 0.00268
- Supv3l1: MaGeCK Score 0.00273
- Srprb (signal recognition particle receptor, B subunit): MaGeCK Score 0.00278
- Shoc2: MaGeCK Score 0.00283
- Gosr1: MaGeCK Score 0.00288
- Eif4h: MaGeCK Score 0.00293
- Eif2b5: MaGeCK Score 0.00298
- Prmt7: MaGeCK Score 0.00303
- Vmn2r35: MaGeCK Score 0.00308
- Pmpca: MaGeCK Score 0.00313
- Alas1: MaGeCK Score 0.00318
- Psenen: MaGeCK Score 0.00323
- Arl1: MaGeCK Score 0.00328
- Hikeshi: MaGeCK Score 0.00333
- Polr3c: MaGeCK Score 0.00338
- Copz1: MaGeCK Score 0.00343
- Usp18: MaGeCK Score 0.00348
- Hs6st2: MaGeCK Score 0.00353
- Zfp13: MaGeCK Score 0.00358
- Opcml: MaGeCK Score 0.00363
- Hk2 (hexokinase 2): MaGeCK Score 0.00368
- Dctn5: MaGeCK Score 0.00373
- Mdn1: MaGeCK Score 0.00378
- Kras: MaGeCK Score 0.00383
- Tmem129: MaGeCK Score 0.00388
- Mrpl16: MaGeCK Score 0.00393
- Tab2: MaGeCK Score 0.00398
- Ddost: MaGeCK Score 0.00403
- Pold2: MaGeCK Score 0.00408
- Tprkb: MaGeCK Score 0.00413
- B3galt4: MaGeCK Score 0.00418
- NO_CURRENT_86: MaGeCK Score 0.00423
- Zranb2: MaGeCK Score 0.00428
- Copg1: MaGeCK Score 0.00433
- Atg7: MaGeCK Score 0.00438
- Clmb: MaGeCK Score 0.00443
- Nans: MaGeCK Score 0.00448
- Ptpdc1: MaGeCK Score 0.00453
- Gpr107: MaGeCK Score 0.00458
- Snrnp40: MaGeCK Score 0.00463
- Rhox3a: MaGeCK Score 0.00468
- Tmem191: MaGeCK Score 0.00473
- Ugcg: MaGeCK Score 0.00478
- Nup188: MaGeCK Score 0.00483
- Ncaph: MaGeCK Score 0.00488
- Gad1: MaGeCK Score 0.00493
- Pigp: MaGeCK Score 0.00498
- Vps35: MaGeCK Score 0.00503
- Hmces: MaGeCK Score 0.00508
- Ttc28: MaGeCK Score 0.00513
- Or13a26: MaGeCK Score 0.00518
- Gphr: MaGeCK Score 0.00523
- Krtap10-33: MaGeCK Score 0.00528
- Tmem161b: MaGeCK Score 0.00533
- Cyb5d1: MaGeCK Score 0.00538
- Or6c211: MaGeCK Score 0.00543
- Nucleolin: MaGeCK Score 0.00548
- Rad51: MaGeCK Score 0.00553
- Vmn1r31: MaGeCK Score 0.00558
- Chd1: MaGeCK Score 0.00563
- Eef1e1 (eukaryotic translation elongation factor 1 epsilon 1): MaGeCK Score 0.00568
- Eif6: MaGeCK Score 0.00573
- Taf11 (TATA-box binding protein associated factor 11): MaGeCK Score 0.00578
- Crxos: MaGeCK Score 0.00583
- Mall: MaGeCK Score 0.00588
- Polr3b: MaGeCK Score 0.00593
- Gkn3: MaGeCK Score 0.00598
- Grwd1: MaGeCK Score 0.00603
- Sf3a1: MaGeCK Score 0.00608
- Ihh: MaGeCK Score 0.00613
- Cox7b: MaGeCK Score 0.00618
- Isg20l2: MaGeCK Score 0.00623
- Trim33: MaGeCK Score 0.00628
- Itgb3: MaGeCK Score 0.00633
- Il2: MaGeCK Score 0.00638
- Natd1: MaGeCK Score 0.00643
- Calm1 (calmodulin 1): MaGeCK Score 0.00648
- Or2at1: MaGeCK Score 0.00653
- Abt1: MaGeCK Score 0.00658
- Vezt: MaGeCK Score 0.00663
- Hpn: MaGeCK Score 0.00668
- Xbp1: MaGeCK Score 0.00673
- Speer1m (spermatogenesis associated glutamate (E)-rich protein 1M): MaGeCK Score 0.00678
- Sf3b3: MaGeCK Score 0.00683
- Tgtp1: MaGeCK Score 0.00688
- Slc22a5: MaGeCK Score 0.00693
- Comp: MaGeCK Score 0.00698
- Ehd2: MaGeCK Score 0.00703
- Cul1: MaGeCK Score 0.00708
- Vps52 (VPS52 GARP complex subunit): MaGeCK Score 0.00713
- Smlr1: MaGeCK Score 0.00719
- Cldn22: MaGeCK Score 0.00724
- Trim63: MaGeCK Score 0.00729
- Cstf2: MaGeCK Score 0.00734
- Bloc1s3: MaGeCK Score 0.00739
- Ncoa4: MaGeCK Score 0.00744
- Pigq: MaGeCK Score 0.00749
- Pcyt1a: MaGeCK Score 0.00754
- Dpm1: MaGeCK Score 0.00759
- Ddx54: MaGeCK Score 0.00764
- Dcaf13: MaGeCK Score 0.00769
- Utp4 (UTP4 small subunit processome component): MaGeCK Score 0.00774
- Sec61b: MaGeCK Score 0.00779
- Foxp3: MaGeCK Score 0.00784
- Npw: MaGeCK Score 0.00789
- Fsip2l: MaGeCK Score 0.00794
- Rap1gds1: MaGeCK Score 0.00799
- Lrp10: MaGeCK Score 0.00804
- Tmem100: MaGeCK Score 0.00809
- Ces2a: MaGeCK Score 0.00814
- Cuedc1 (CUE domain containing 1): MaGeCK Score 0.00819
- Or6e1: MaGeCK Score 0.00824
- Optn: MaGeCK Score 0.00829
- Camsap1: MaGeCK Score 0.00834
- Mib2: MaGeCK Score 0.00839
- Fkbp2: MaGeCK Score 0.00844
- Anxa9: MaGeCK Score 0.00849
- Egr1: MaGeCK Score 0.00854
- Rmdn3: MaGeCK Score 0.00859
- Agxt2: MaGeCK Score 0.00864
- Znhit1: MaGeCK Score 0.00869
- Impdh2: MaGeCK Score 0.00874
- B3gnt6: MaGeCK Score 0.00879
- Prpf40a: MaGeCK Score 0.00884
- 4930544D05Rik: MaGeCK Score 0.00889
- Aipl1 (aryl hydrocarbon receptor-interacting protein-like 1): MaGeCK Score 0.00894
- Dnaja2: MaGeCK Score 0.00899
- Neurl1a: MaGeCK Score 0.00904
- Cyfip1: MaGeCK Score 0.00909
- Ttc9c: MaGeCK Score 0.00914
- Mindy4: MaGeCK Score 0.00919
- Dhdds: MaGeCK Score 0.00924
- Lpin3: MaGeCK Score 0.00929
- Rrm2b: MaGeCK Score 0.00934
- Ten1: MaGeCK Score 0.00939
- Ugt2b35: MaGeCK Score 0.00944
- Spata2: MaGeCK Score 0.00949
- Piga: MaGeCK Score 0.00954
- Cds2: MaGeCK Score 0.00959
- Or4a68: MaGeCK Score 0.00964
- Scgb1b19: MaGeCK Score 0.00969
- Pcdhgc4: MaGeCK Score 0.00974
- Gas2l2: MaGeCK Score 0.00979
- Rela: MaGeCK Score 0.00984
- Uck2: MaGeCK Score 0.00989
- Skp1: MaGeCK Score 0.00994
- Stat2 (signal transducer and activator of transcription 2): MaGeCK Score 0.00999
- Trit1 (tRNA isopentenyltransferase 1): MaGeCK Score 0.01
- Fstl3: MaGeCK Score 0.0101

Cells: BV-2 (Microglial Cell Line)
Setup: Cytokine exposure, 16 Hours, IFN-β (Interferon beta) 40.0 IU/ml
Phenotype: protein/peptide accumulation
